guanadrel-3438
Homo sapiens, Harmonizome dataset CMAP Signatures of Differentially Expressed Genes for Small Molecules

Set type: small molecule perturbation
Association: gene-small molecule associations by differential expression of gene following small molecule perturbation
Measurement: gene expression by microarray

Increased expression (98):
AFF4, ANXA2P3, AP1S1, APC, APOC1, BST2, BTRC, CAMSAP1, CAPN15, CCDC121, CCNO, CLIP4, CREBZF, DBR1, DNALI1, DOC2A, DOK1, DTNA, DVL2, DYNC1LI2, DZANK1, ECE1, FSTL1, GJA9, GLYR1,
GNAQ, GPATCH3, GPSM3, GSTP1, H2AZ2, HLA-C, HSPA1L, IFT54, INCENP, ING1, IQSEC2, ITGA3, KATNB1, KDM8, KITLG, LDLRAD4, LEPR, LPCAT4, MAP4K2, MAST3, MIA2, MINK1, MOCS1, MSL3, MSMB,
NMT1, NR3C1, NSD3, NUP62CL, NXPH4, OR1G1, PALM, PGAP3, PHF20, PLPP3, PLXNB1, PMAIP1, POLM, PRDM16, PSMD5, PTP4A3, PTPN21, RAB35, RAB3D, RBM8A, RETREG1, RPL10L, RPL26, SAMD4A, SARM1,
SCG2, SCN1B, SLC35E2A, SLC46A3, SLCO2A1, SMARCA2, SOCS6, SPHK2, SRC, STYK1, TAPBP, TBC1D17, TFPI, TMEM242, TMPRSS4, TOR4A, TPP1, TRD, UNC119, VAMP2, WDR55, ZNF227, ZNF614

Decreased expression (99):
MNX1, FBXW12, COPS7B, DGKE, PIGZ, ZNF721, GAN, STAG3L1, TEDC2, PCDHB3, TIMM50, RIN2, CRLF1, FAM53B, DCAF13, CYP2R1, SSR3, ZNF813, LRRC8E, TUBA4A, FAM131A, WWC2, ZNF480, GATB, SFMBT1,
TTC4, ARSB, TIPRL, ATAD5, COL9A2, ZCWPW1, CGREF1, WDR76, PIP5K1C, CHML, EPPK1, GLI3, PLD2, ZNF767P, LZTFL1, ZNF672, WDR4, ABLIM3, DNAL4, ERMAP, CYP1A1, GINS4, RP2, ZNF552, CNP,
ZNF282, ZNF652, PRR14L, CALCOCO1, OXTR, KATNIP, USP20, LOC257152, SH2B3, THBS3, CLN6, AGPAT3, EXO5, ANKFY1, CNKSR1, CHST11, TTC23, HERC6, TNS2, LRIG1, SLC20A2, TWF2, FBRS, TMEM53, FAM193B,
KCNN4, SLC38A12, XRCC2, RAMP1, PER3, POLR1HASP, GUSBP3, GTF2H3, ATAD3A, ABHD18, PTDSS2, LAMB2, SHARPIN, DAPP1, CRABP1, TRPC4AP, TCTN1, HIRA, GID4, SP140L, TRMT2B, PRPH, LGALS3BP, BRAF
